Gene list: astemizole-2211
Species: Homo sapiens
Database: Harmonizome dataset CMAP Signatures of Differentially Expressed Genes for Small Molecules
Set type: small molecule perturbation
Association: gene-small molecule associations by differential expression of gene following small molecule perturbation
Measurement: gene expression by microarray

Increased expression (99):
- ARC (activity regulated cytoskeleton associated protein)
- ARL14 (ARF like GTPase 14)
- ATF3 (activating transcription factor 3)
- BCL6 (BCL6 transcription repressor)
- BHLHE40 (basic helix-loop-helix family member e40)
- BIRC3 (baculoviral IAP repeat containing 3)
- CACNB1 (calcium voltage-gated channel auxiliary subunit beta 1)
- CCNG2 (cyclin G2)
- CGA (glycoprotein hormones, alpha polypeptide)
- CHAC1 (ChaC glutathione specific gamma-glutamylcyclotransferase 1)
- CXCL10 (C-X-C motif chemokine ligand 10)
- DDIT3 (DNA damage inducible transcript 3)
- DDIT4 (DNA damage inducible transcript 4)
- DLX2 (distal-less homeobox 2)
- DNAJB9 (DnaJ heat shock protein family (Hsp40) member B9)
- DUSP1 (dual specificity phosphatase 1)
- DUSP4 (dual specificity phosphatase 4)
- EFNA1 (ephrin A1)
- EGR1 (early growth response 1)
- EGR2 (early growth response 2)
- EGR3 (early growth response 3)
- EGR4 (early growth response 4)
- ERO1B (endoplasmic reticulum oxidoreductase 1 beta)
- FAM30A (family with sequence similarity 30 member A)
- FOS (Fos proto-oncogene, AP-1 transcription factor subunit)
- FOSB (FosB proto-oncogene, AP-1 transcription factor subunit)
- GADD45A (growth arrest and DNA damage inducible alpha)
- GADD45B (growth arrest and DNA damage inducible beta)
- GAP43 (growth associated protein 43)
- GEM (GTP binding protein overexpressed in skeletal muscle)
- H1-6 (H1.6 linker histone, cluster member)
- H2AC8 (H2A clustered histone 8)
- H2BC11 (H2B clustered histone 11)
- H2BC17 (H2B clustered histone 17)
- H2BC8 (H2B clustered histone 8)
- H3C2 (H3 clustered histone 2)
- H4C5 (H4 clustered histone 5)
- H4C8 (H4 clustered histone 8)
- HBEGF (heparin binding EGF like growth factor)
- HERPUD1 (homocysteine inducible ER protein with ubiquitin like domain 1)
- HMGCR (3-hydroxy-3-methylglutaryl-CoA reductase)
- HMGCS1 (3-hydroxy-3-methylglutaryl-CoA synthase 1)
- ICAM1 (intercellular adhesion molecule 1)
- IER2 (immediate early response 2)
- IFIT1 (interferon induced protein with tetratricopeptide repeats 1)
- IL21R (interleukin 21 receptor)
- INHBE (inhibin subunit beta E)
- INSIG1 (insulin induced gene 1)
- IRF1 (interferon regulatory factor 1)
- IRS2 (insulin receptor substrate 2)
- ISG20 (interferon stimulated exonuclease gene 20)
- ITGAM (integrin subunit alpha M)
- JUN (Jun proto-oncogene, AP-1 transcription factor subunit)
- KLF10 (KLF transcription factor 10)
- KLF2 (KLF transcription factor 2)
- KLF6 (KLF transcription factor 6)
- KLHL24 (kelch like family member 24)
- LDLR (low density lipoprotein receptor)
- LPIN1 (lipin 1)
- LTB (lymphotoxin beta)
- MAFF (MAF bZIP transcription factor F)
- MAPK7 (mitogen-activated protein kinase 7)
- MBNL2 (muscleblind like splicing regulator 2)
- MT1F (metallothionein 1F)
- MT1H (metallothionein 1H)
- MT1HL1 (metallothionein 1H like 1)
- MT1X (metallothionein 1X)
- MT2A (metallothionein 2A)
- MVD (mevalonate diphosphate decarboxylase)
- NEAT1 (nuclear paraspeckle assembly transcript 1)
- NF2 (NF2, moesin-ezrin-radixin like (MERLIN) tumor suppressor)
- NR4A1 (nuclear receptor subfamily 4 group A member 1)
- NR4A2 (nuclear receptor subfamily 4 group A member 2)
- NR4A3 (nuclear receptor subfamily 4 group A member 3)
- NUPR1 (nuclear protein 1, transcriptional regulator)
- PDE1C (phosphodiesterase 1C)
- PHLDA1 (pleckstrin homology like domain family A member 1)
- PMAIP1 (phorbol-12-myristate-13-acetate-induced protein 1)
- POLM (DNA polymerase mu)
- PPARG (peroxisome proliferator activated receptor gamma)
- PPP1R15A (protein phosphatase 1 regulatory subunit 15A)
- RBFOX1 (RNA binding fox-1 homolog 1)
- RCAN1 (regulator of calcineurin 1)
- RGS2 (regulator of G protein signaling 2)
- RND1 (Rho family GTPase 1)
- SLC30A1 (solute carrier family 30 member 1)
- SLC7A11 (solute carrier family 7 member 11)
- SLC7A8 (solute carrier family 7 member 8)
- SLCO4C1 (solute carrier organic anion transporter family member 4C1)
- SOX9 (SRY-box transcription factor 9)
- SPRY4 (sprouty RTK signaling antagonist 4)
- SRPK2 (SRSF protein kinase 2)
- TENT5C (terminal nucleotidyltransferase 5C)
- TNFAIP3 (TNF alpha induced protein 3)
- TRIM2 (tripartite motif containing 2)
- TRIM29 (tripartite motif containing 29)
- TXNIP (thioredoxin interacting protein)
- ZFP36 (ZFP36 zinc finger CCCH-type)
- ZNF165 (zinc finger protein 165)

Decreased expression (97):
ACAD10, ACTR3B, ADAM15, AR, ATP6V0A4, B3GNT3, C19orf73, C1orf105, C1orf159, C9orf40, CCNE2, CD34, CDON, CEL, CPPED1, CTDP1, CUZD1, DCAF13, DMTN, DNAJA4, DTX2, E2F8, EMID1, ERCC6L, FAN1,
FBXW12, FURIN, GLI3, GNG4, GNL3LP1, GPRC5D, GRTP1, GSTCD, H3C6, HGSNAT, HOXA4, IL12RB1, IL17RA, IL17RB, IRF2BP1, LOC390998, LRP3, MACF1, MAGEB2, MAP6D1, MAST3, MBNL3, MUM1, MYOZ1, NEK11,
NRGN, NUDT18, PADI1, PCOTH, PIP5K1C, PLAC1, PLD3, PLEKHM2, POLH, POM121, RAB3D, RAB3IL1, RGS19, RNPEPL1, RPL23AP32, SAYSD1, SCN1B, SEC14L5, SECTM1, SEMA4D, SIPA1, SLC10A3, SLC22A4, SLC25A22, SLC2A4RG,
SLC47A1, SLC66A1, SLC9A2, SMARCD3, SPACA9, SPRYD7, STAG3, STARD5, STIMATE, SYNC, TAB1, TESC, TICAM1, TMA16, TMEM164, UNC119, VGF, VWA1, WDR76, ZIC3, ZNF37BP, ZNF41
